Organism: Homo sapiens
Source: Harmonizome dataset Carcinogenome Chemical Perturbation Carcinogenicity Signatures
Set type: small molecule perturbation
Association: gene-small molecule perturbation associations by differential expression of gene following small molecule perturbation
Measurement: gene expression by L1000 assay

Increased expression (46):
MOK BACE2 ADRB2 BZW2 NR1H2 NOTCH1 ABHD4 INTS3 TBPL1 AMDHD2 NUDT9 RRAGA CCL2 MAP7 STIMATE XPNPEP1 TIAM1 NSDHL EVL IKBKE JADE2 SFTPB PLSCR3 MAP3K4 NFATC4
ADAT1 GPER1 ADGRE5 RB1 MAPK1IP1L TPD52L2 ASF1A RRS1 ARFGAP2 PSMD4 ZNF589 SLCO1B3 HSPA1A EPB41L4B DDX42 DIPK1A CCL19 ONECUT2 SURF2 CYCS RASL10A

Decreased expression (26):
- PCNA (proliferating cell nuclear antigen)
- TLCD3A (TLC domain containing 3A)
- LDHD (lactate dehydrogenase D)
- ADI1 (acireductone dioxygenase 1)
- CASP7 (caspase 7)
- IARS2 (isoleucyl-tRNA synthetase 2, mitochondrial)
- PLK1 (polo like kinase 1)
- ZMIZ1 (zinc finger MIZ-type containing 1)
- UGDH (UDP-glucose 6-dehydrogenase)
- CDC20 (cell division cycle 20)
- SUPV3L1 (Suv3 like RNA helicase)
- PPP2R5E (protein phosphatase 2 regulatory subunit B'epsilon)
- VPS37B (VPS37B subunit of ESCRT-I)
- SCAND1 (SCAN domain containing 1)
- HEATR1 (HEAT repeat containing 1)
- ATP6V1D (ATPase H+ transporting V1 subunit D)
- PCK2 (phosphoenolpyruvate carboxykinase 2, mitochondrial)
- IFRD2 (interferon related developmental regulator 2)
- WASHC4 (WASH complex subunit 4)
- FOS (Fos proto-oncogene, AP-1 transcription factor subunit)
- GDPD3 (glycerophosphodiester phosphodiesterase domain containing 3)
- HECTD4 (HECT domain E3 ubiquitin protein ligase 4)
- CDS2 (CDP-diacylglycerol synthase 2)
- ZDHHC13 (zDHHC palmitoyltransferase 13)
- AKAP8 (A-kinase anchoring protein 8)
- ERBB2 (erb-b2 receptor tyrosine kinase 2)

Gene set: CRCGN011_HEPG2_24H:E24
n-nitrosodiethylamine 1.26 um perturbation at 24 h in HEPG2 (Carcinogenome)
